Perturbed factor: Ahr (DataSet_11_002)
Species: Mus musculus
Database: KnockTF
Method: differential expression after knockdown or knockout of a transcription factor or cofactor; direction is not given

Most changed genes, in the source's order (500):
Tff3, Mt2, Cyp17a1, Cyp2b10, Atp4a, Cyp1a1, Mfsd2a, Pcp4l1, Plk3, Serpina12, Mt1, Slco1a4, Fmo3, Slc22a7, Nnmt, Tiparp, Mmd2, Serpine1, Sds, Serpina7, Cyp1a2, Aldh1b1, Lcn2, Got1, Btg2,
Hsd3b5, Saa2, Cyp1b1, Adi1, Rbp1, Nptx1, Saa1, Fabp12, Slc46a3, Camk2n2, Fst, Rarres1, Pmm1, Sdsl, Mup10, Asns, Tnfaip8l1, Cadm4, Olfml1, Aqp8, Cyp26a1, Slc25a51, Dclk3, Cbr3, Sdr9c7,
Lyve1, Arrdc3, Tk1, Usp18, Sdc1, Atoh8, Bag3, Slco1a1, Lrp4, Gh, Cyp4a14, Ahrr, Gnat1, Gls2, Actn1, Nat8, Cyfip2, Orm2, Nxpe2, Slc7a2, Nqo1, Sntg2, Hsd17b2, Insl6, Dct,
Slc34a2, Nr1i3, Slc3a1, Adh6-ps1, Col27a1, Bhlhe40, Egln3, Fitm1, Wnt2, Pck1, Prom1, Gsta2, D630024D03Rik, Smcp, Sult1a1, Ass1, Dnajb14, Sap30, Abhd6, Ces2e, Tsc22d1, Pklr, Shb, Onecut1, Dio1,
Esm1, Hmox1, Tat, Igfbp3, Scnn1a, 4833411C07Rik, Slc16a5, Gdap10, Upp2, Ddx6, Rps6ka1, Gbe1, Ly6a, Tacc2, Npr2, Fmo2, Tspyl4, Nfe2l2, Tnfrsf19, Uroc1, Rcan1, Socs3, Lonrf1, Nop58, Hspa1b,
Cirbp, Acsl4, Mafb, Aass, Fgl1, Cyp4a31, Zbtb16, Elovl3, Cyp3a13, Sulf2, Hamp, Fh1, Ugt2b38, Cela1, Dnajb1, Asl, Tcp11l2, Mknk2, Acot1, Cxcl1, Hamp2, Ces2g, Lpl, 1810008I18Rik, Fads2,
Xdh, Ggact, Blvrb, Tnfaip2, Cdc42ep5, Ddit3, Dapk2, Ctsl, Rpap3, Agxt, Gramd1c, Susd1, Ppm1k, Hip1r, St3gal5, Rnf152, Hspa1a, Ablim3, Fcna, Gnpda1, Nt5dc3, Selenbp1, Rpp40, Mat1a, Hal,
Coq10b, Cks1b, Junb, Pdzrn3, Abcg5, Slc2a2, Gstt3, Tm6sf2, Abcd2, Dusp1, Fabp5, Atp6v0d2, Lpin2, Celsr1, Esr1, Nrep, Cyp2c55, Dhcr24, Lepr, Cygb, Notch1, Hexb, Ctse, Itgb1bp1, Slc25a25,
Angptl4, Slc25a15, Chka, Hspb8, Hunk, Dhdh, Ift70b, Msrb3, Ube2e2, S1pr5, Nipal1, Fam107b, 2610528J11Rik, Cpeb2, Aldh16a1, Rnf125, Ccl5, Dnajb9, Rnf145, Dnph1, Wsb1, Cyth1, Edc3, Meiob, Ocln,
Pla2g12a, Zfpm1, Lmo4, 2200002D01Rik, Nlrp12, Whamm, Hdac5, Mpeg1, Atp2b1, Baiap2l1, Leap2, Me1, Sptssa, Abcg2, Mgll, Zswim1, Cyp2c37, Dhps, Rhox4b, Mvd, Glul, Retsat, Cyp39a1, Cry1, Nlrp6,
Zap70, Nolc1, Jup, Lpar6, Adora1, Nox4, Tuba8, P4ha1, Usp2, Gpt2, Cyp4f15, Erbb3, Spin1, Cyp2d9, Pik3ap1, Cyb561, Exoc3, Tbcel, Cited2, Sgk1, Cyp2c54, Rdh13, Cyp3a25, Sbk1, Tns1,
Elovl2, Wipf3, Alas1, Nup155, Rhpn2, Clec2d, Mn1, Hgd, Dpt, Rmdn2, Zfp9, Ung, Ca2, Rasgef1b, Zfp275, Foxa3, Folr2, Atp1b1, Pde4b, 1810019D21Rik, Clec7a, Serpina3m, Hsph1, Sult5a1, Por,
Grn, Plscr2, Bin3, Slc40a1, Sec61a2, Slc41a2, Pdgfc, Srebf1, Ugt2b35, Nrg4, Tec, Slc39a4, Gas2, Serinc2, Mid1ip1, Lims2, Timm10, Fam47e, Ier3, Zkscan3, Dbp, Camk2n1, Plekhb1, Pdilt, Ccnd1,
Ddit4, Srrm2, Klf16, Nudt19, Ppl, Triobp, Akr1c20, Plxnd1, Lipc, Mbl2, Cpeb4, Fam89a, Apcs, Fos, Pkhd1, Trit1, Slc35d1, Postn, Tppp, Filip1l, F2r, Esrrg, Dhrs3, Gstm4, Degs1,
Tmtc2, Ctsc, Eppk1, Wasf1, Plxnb1, Afmid, Nampt, Hhex, Ppfibp2, Abhd2, Gpx3, Dexi, Ago2, Gstk1, Cd36, Gldc, Pex11a, Lrrc8d, Pnpla7, Vegfb, Ivd, Uap1, Pdk1, Fzd7, Rrp8,
Abcg8, Trim39, Acp3, Efna1, Traf3ip2, Ccl9, Inhba, Htatip2, Cdc14b, Sppl2a, Gatc, Ccnf, Aph1b, Ddah1, Ces1g, Suox, Onecut2, Gstm2, Atf5, Chsy1, Klf15, Ccs, Entpd2, Bche, Clca1,
Tmem120a, Hyou1, Cdh2, Gclc, Pros1, Rrs1, Bach2, Enpep, Man2a1, Foxq1, Akr1c14, Slc10a2, Afp, Gdf15, Lrfn3, Apob, Leng1, Zfp871, Cox19, Amdhd1, B3galt1, Arpp19, Mcur1, Gtf2e1, Sucnr1,
Tob1, Slc67a1, Ltbp4, Cog3, Ndrg1, Mis12, Dynll1, Mapre3, Slc22a1, Chlsn, Ash1l, Crybg3, Fbxw9, Serpina3n, Inhbe, Grpel2, Tmem25, Itpkc, Osgin1, Fbxo21, Brd2, Dhtkd1, Ece1, Elmod3, Klhl42,
Rnf43, Hmgb2, Piga, Ppat, Cxcl9, Akr1d1, Acox1, Uspl1, Mtmr4, Comt, Spdyaos, Zfp36l1, Nr1i2, Proca1, Cnp, Jun, Pgpep1, Pfn2, Wnk1, Npc1, Oat, Ddi2, Ercc3, Tcf4, Aqp1,
Aox3, Etnk2, Rfx4, Gbp6, Triap1, Atp2a2, Aox1, Mad2l2, Parg, Fabp2, Pnp, Derl3, Ficd, Tmem98, Samd9l, H6pd, Crim1, Fbxl20, Plxna2, Raph1, Zmiz2, Creb3l2, Slc5a6, Uvrag, Paqr3
